Organism: Rattus norvegicus
Source: Enrichr library DrugMatrix
Set type: genes differentially expressed in rat or human cells and tissues after a compound
Resource: https://ntp.niehs.nih.gov/drugmatrix/

Up-regulated or higher (257):
Acad8, Acads, Acadvl, Acp3, Acsl4, Acsm2, Adh4, Adra2b, Agt, Aifm1, Ak3, Akr7a3, Alb, Amacr, Amigo3, Ang, Aox1, Apoa1, Apoa2, Apoc1, Arf5, Arl1, Asgr2, Atp5f1d, Atp5mc1,
Atp5mc3, Azgp1, Bckdhb, Bet1, Bri3, C19h19orf53, C5h1orf50, Ccng1, Cd302, Cdo1, Cebpa, Cfi, Cldn3, Cmbl, Cnot8, Col18a1, Cope, Cox7a2l, Cox7b, Cpt1a, Creg1, Crym, Cstb, Ctsh, Cyb5a,
Cyp2a2, Cyp2c6, Cyp2e1, Decr1, Desi2, Dusp11, Eci3, Eef1b2, Eef2, Eif2s1, Eif2s2, Eif3h, Eif4a1, Emc3, Enpp2, Ephx1, Erlin1, Etf1, Etfb, Exosc4, Fabp7, Fahd2a, Fbp1, Fbxw5, Fgb,
Fkbp11, Fkbp1a, Fmc1, Fmo1, Ftcd, Fth1, Fuca1, Gc, Gcgr, Gch1, Gdf15, Gdi2, Gemin6, Ghdc, Gne, Gnmt, Grhpr, Grpel1, Gsta3, Hadh, Hdip1, Herpud1, Hprt1, Hsd17b10, Hsd17b2,
HSD3B, Hspa8, Hspb3, Ilk, Isyna1, Itih3, Jade1, Kat2b, Katnbl1, Kcna2, Khk, Klkb1, Lamp2, Lamtor2, Lcat, Lias, LOC366772, LOC679725, Lsr, Ltap1, Luc7l2, Macrod1, Manf, Mat1a, Mbl1,
Mgat1, Mgat2, Mgmt, Mobp, Mrpl16, Mrpl32, Mrpl9, Mrps25, Mrps5, Mtarc2, Myd88, Naxd, Naxe, Ncl-ps1, Ndufa5, Ndufb7, Ndufb8, Ndufs2, Ndufv2, Nipsnap1, Nit2, Nme2, Npm1, Nptxr, Nr0b2,
Nrbp2, Nsa2, Nupr1, Oaf, Orm1, Pbld1, Perp, Pfdn5, Pfkfb1, Pgap6, Phf2, Pik3c2g, Pold4, Polr2i, Ppp1ca, Prdx4, Prkd3, Proc, Psma4, Psmb10, Psmb3, Psmb4, Psmb7, Psmc2, Psme2,
Ptgis, Ptgr1, Pxmp2, Rab3ip, Rai14, Ran, Rbis, Rbm25l1, Rbm8a, Reep6, Rnaset2, Rnf139, Rnls, Rpl10, Rpl10a, Rpl23, Rpl29, Rpl32, Rpl35a, Rpl39, Rpl6, Rps10, Rps11, Rps15, Rps17,
Rps19, Rps20, Rps3a, Rps6, Rpsa, Rrp7a, Sdc2, Sdf2l1, Sds, Sec11a, Sec23b, Selenoh, Selenow, Serf2, Serpina3m, Serpina3n, Serpina7, Serping1, Shmt2, Slc22a1, Slc25a10, Slc27a2, Slc37a4, Spcs3, Srd5a1,
Stard10, Stat2, Stbd1, Sult1c2a, Sult1e1, Swi5, Tarbp2, Tbca, Thnsl2, Timm10, Timm13, Tm9sf2, Tmem176a, Tmem205, Tmem223, Tmt1a, Tp53i13, Tpt1, Trap1, Trappc6a, Ubl4a, Ugp2, Ugt2b15, Use1, Vps25,
Vps33b, Vps51, Vtn, Washc3, Wfdc2, Xylb, Yrdc

Down-regulated or lower (343):
Son, Nsdhl, Tmem14c, G6pc1, Gsta2, Rida, Serpind1, Afg3l2, Cyp2c11, Ibsp, Babam2, Mrpl30, Wdr1, Slc22a18, Ammecr1l, Zfhx4, Ppif, Mgst1, Tat, Dgat2, Hp, Glod5, Atp6ap2, Slc16a1, Pnrc1,
Pemt, Lypla2, Glul, Ebp, Lypla1, Atp5f1a, Hsd17b6, Prelid1, Hrg, Pttg1ip, C7h8orf82, C18h18orf32, Polr2c, Xpo7, Hspa5, Map2k5, Pklr, Usp38, Acsl1, Faap24, Esd, Echdc1, Slc38a2, Hmg20b, Fermt2,
Btf3, Adipor2, Pck1, Ddc, Gstt3, Adtrp, Rpl12, Gjb1, Egfr, Sult1a1, Atp1b1, Psmd3, Trappc2l, Banf1, Cdip1, Marchf6, Sdhb, Cxcl12, Napa, Selenop, RT1-Da, Ola1, Myh9, Ugdh, Gbe1,
Dapk1, Tgm2, Gck, Nrep, Plg, Tacr1, Psmg1, Adora3, S100a9, Cops9, Vmp1, Mgat3, Gamt, Tmem97, Mrpl18, Bsg, Kmo, Ak2, Mvk, Anapc11, Churc1, Pcbp1, Sert1, Tfrc, Tars1,
Cth, Secisbp2l, Sigmar1, Dstn, Pah, Tent2, Nr1h4, Cmc1, Gk, LOC120102456, Cp, Cyp4f6, Tmem256, Pdcd6ip, Gckr, Fads1, Upb1, Mrps33, Capn15, Avpr1a, Optn, Plpp3, Fdft1, Idi1, Sptbn1,
Carhsp1, Comt, Ppp1r3c, Pnp, Psmd2, Atp5mc2, Fcna, Tln1, Slco2b1, Pmvk, Apcs, Ldhal1, Ttc19, Ccl6, Pacc1, Ctsc, Alas2, Ces1c, Cyp51, Pxmp4, RGD1561181, Acss2, Sult2a1, Vkorc1, Tmcc2,
Pts, Mogs, Gls2, Dusp3, Kynu, Ctsf, Srsf11, Abcb11, Canx, Acaa1b, Ldha, Med1, C3, Crot, Btg2, Dpys, Rnase4, C9, Ctdsp1, Zfp36l1, LOC302085, Sub1, Tcp1, Prph, Sumo3,
Insig2, Rnf130, Papss2, Lman1, Snx3, Mag, Maf1, Etnk1, Stk10, Net1, Stac3, Mlycd, Mpc1, Litaf, Maob, Tprg1l, Ca3, Pon1, Dynlt3, Rack1, Msmo1, Nlgn2, Tspan3, Tgoln2, Cpq,
Depp1, Pcca, Fasn, Abhd2, Cltc, Ehhadh, Ubl3, Snw1, Serpina10, Crat, Slc25a25, Htra1, Cd74, Osgin1, Pyroxd2, Ahcy, Phb2, Cyp2f4, Notch2, Slc25a20, Sc5d, Acox1, Cpped1, Kank1, C4bpb,
RGD1309362, Aadac, Serpina3c, Cpb2, Pon2, Acox2, Alad, Dio1, Ppa1, Rbpms2, Bkgd, Adh1c, Bmal1, Rbp1, Cdh1, Me1, RGD1565157, Akr1d1, Eif5, Psmc1, Tnfaip1, Pgrmc2, Ethe1, Snx5, Slc19a2,
Csad, As3mt, Csrp1, Ciao2a, Cd63, Ltbp4, Polg2, Hmgcs1, Pecr, Serp1, Hacl1, Cyp2c22, Kgd4, Smpd1, LOC100125365, Sdhd, Ei24, Ece1, Hao2, Acly, Pgam1, Gstm1, Pgk1, LOC120101643, Cyp1a2,
Tyrobp, Asic3, Dlc1, Baat, Akr1c14, Gda, Calm2, Adamtsl4, Prdx1, Pnpla2, Dhtkd1, Hmga2, Chka, Jkamp, Acsl3, Mvd, RGD1564906, Vdac2, Rarres2, Acadm, Crem, Sypl1, Fads2, Hibadh, Isca2,
Dync1li2, Acaa2, Cideb, Fetub, Clpx, Laptm4b, Apoe, Icam1, Inhbe, Popdc2, Prlr, Rad23b, Rps8, Chkb, Tmed7, Mrps23, Cox5a, Prodh2, Vdac3, Txnip, Mtch2, Stap2, Smad5, Mrpl53, Apoa5,
Tsku, Spp2, Tubb4b, Ube2j2, Atp2b1, Enc1, Slc10a1, Ankrd13c, Adi1, Pccb, C1qc, Chst10, Cdc50a, Wbp2, Itih4, C2, Pigr, Prg2

Gene set: Raloxifene-5 mg/kg in Corn Oil-Rat-Liver-5d
